Organism: Homo sapiens
Source: Harmonizome dataset LINCS L1000 CMAP Chemical Perturbation Consensus Signatures
Set type: small molecule perturbation
Association: gene-small molecule associations by differential expression of gene following small molecule perturbation
Measurement: gene expression by L1000 assay

Increased expression (171):
TNFRSF10B, IGF1, SP2, CFI, ADGRG2, KPLCE, SEMA3A, ETV5, GAS7, IL37, KCNK1, BNIP3L, IL1R1, WIPI1, EBLN2, DMTF1, THBS2, LAMA2, SERPINA5, LACTB2, PELI1, DAPP1, PPP1R16B, UTP11, FMO1,
LAMC2, SECISBP2, TRIM38, DYNC1LI1, TMEM176B, COL14A1, RABGGTB, LPGAT1, CSGALNACT2, ZNF264, LRP12, SLCO3A1, SECISBP2L, ARPC2, CLDN16, MMP26, LIMS3, ERBB3, SEMA4D, MAD2L1BP, OSMR, RBM5, MEOX1, ADAMTS9, EMC2,
ZNF217, ZNF224, CREB5, PTGS2, DSTYK, STK17A, NPY5R, RPL30, TAF4B, IL22, PER2, PCSK5, MYDGF, TSC22D2, PIK3C2B, TNFRSF8, VPS4B, TLE4, VEGFD, TFAP2C, RNF39, SNRK, MTFR1, USP4, DOK5,
HTR2B, FNBP4, CDK17, ANXA13, CLIC5, GAREM1, RAB21, WDR26, CARD10, PI4K2A, EP300, CLDN1, ABCA12, YWHAB, HEY2, CNIH4, GPR153, TSG101, TMEM39A, MATN2, RASSF9, MOXD1, TMEM176A, DCPH1, PGR,
GRB10, BACH1, SLC30A1, FGF13, RAPGEF5, ZFAND6, DR1, HOOK1, MAFG, NRBF2, PLLP, NPY1R, ATXN2, SVEP1, SPRY1, HMBOX1, BTN1A1, SFRP4, POLR1B, ZNF12, PRND, ZNF652, GNAI1, SMNDC1, DERL1,
WBP4, ZNF721, PTPRE, APOD, IL33R, OGDHL, KLHL28, HAUS2, OAS3, GPR137B, GGCT, EGR3, ATG3, ZNF654, LY6G6C, UBE2D2, RBBP8, HOXC6, CD200, DUSP7, TRIM22, RORA, HYAL1, CLN8, ANXA9,
SCNN1A, FBXW7, SEL1L, IP6K2, COPS8, IRF4, LAMA3, DIP2A, PPM1A, COBL, SERPINA6, CNMD, NDE1, KLK5, MBD1, LCE2B, EIF4E2, CCL2, EGR2, CBR3, FBXW12

Decreased expression (230):
KIF5C, PITX1, PDS5B, PRDM16, BMPR1B, EIPR1, CA14, DCAF17, TAGLN, CCL25, CLIC3, MAP7D3, ZNF85, ARMCX4, BCL11A, LYPD3, KIAA0586, ASMT, DPY19L2P2, KCNQ1, SLC4A4, RNF121, MIR600HG, EPCIP, ABAT,
SLC16A6, S100A7, SIDT1, BANF1, SIPA1L3, QTRT1, ZNF253, LAG3, LYZ, RND2, ID3, DLEU1, SLC25A15, TECTA, MPO, RNASEH2A, PPM1E, TMLHE, CDKL5, LTF, ENTR1, EDDM3A, PPP6R3, FUT9, GHRH,
ABCC8, GAST, POLE, MYL9, ACOX2, EIF3G, S100A9, ANXA6, TDRD1, CIB1, PUS7L, KLHL23, PTPRT, HIRIP3, RPL23AP7, HES1, MBD3, KAT8, TADA3, SELENOW, ZC4H2, KRT13, RANBP1, BORCS8, TBL3,
OAZ3, CNGA3, SNTA1, DEXI, ID1, ANKRD36, ARHGEF9, OSM, ZNF43, PPP1R14B, GFAP, ETFB, CAPG, LINC00939, RASGRP2, SFMBT1, MRPL4, SGF29, TREM1, ANGPT1, CCDC85B, GRIA2, IGLL1, GNG4, ACTR3B,
TXN2, KRT24, CD177, PRPS1, ABCB7, ZNF117, KCNV2, GDI2, ZNF93, PLA2G5, FIG4, ADRB1, MTARC1, NTHL1, MACROD1, GZMM, WWOX, SLC2A4RG, FPGS, P2RX2, ARMC6, KDM5B, PIP4K2B, SLC22A4, SLC7A5,
MUSK, LINC01278, CDKAL1, SERPINB8, ZNF276, ETV2, GADD45G, TAF7L, CCDC92, TAB1, B3GALNT1, TPX2, ACTC1, VPS35L, SNRNP25, GSTM1, PAX9, CCNB1IP1, HDAC2, NACA2, CACNA1H, KRT12, TP53, RAG2, YIF1A,
CNN1, PPP4C, KIF22, RSL1D1, PDE8B, ZNF208, CAPN1, S100A8, KCNMB1, ZNF442, TTLL1, WASF1, FLNC, NUDT3, DNAJC7, SCMH1, NQO1, KAZN, USP21, TAAR3P, VPS51, VAX2, TSPOAP1, PBX3, KRTAP5-9,
NCAPH2, GADD45GIP1, MRPS34, ZNF257, RAB1B, AZU1, TTLL12, NINL, ATP8B2, GABRB1, PAM16, MTA2, SSBP3, ADCY2, RNASEH2B, PPP4R3B, FXYD6, LRIT1, GUCY2D, CC2D2B, NFIX, MGAT4A, ARHGDIA, CPLANE1, PEX6,
RUVBL2, RHCG, HBB, PTTG2, KIF4A, USF2, KPTN, FZD7, NCKAP1L, POLR2F, RECQL4, NUBP1, LY6G5C, LRP5, SCNN1G, PDE5A, TSHR, PJA1, CAPZB, ZCWPW1, MSRB2, PRMT1, CLUH, ANP32A, ADM,
SNU13, LRRC14, BSPRY, LYL1, GALNT7

Set: BRD-A64849281
